Gene set: Balsalazide (sodium hydrate)_CHP-212
Species: Homo sapiens
Database: Harmonizome dataset Tahoe Therapeutics Tahoe 100M Perturbation Atlas
Description: Balsalazide (sodium hydrate) perturbation in CHP-212 cell line (Tahoe Therapeutics)
Set type: drug perturbation
Association: gene-drug perturbation associations by differential expression of gene following drug perturbation
Measurement: gene expression by RNA-seq

Increased expression (100):
- FAM13A (family with sequence similarity 13 member A)
- RBPJ (recombination signal binding protein for immunoglobulin kappa J region)
- HELZ (helicase with zinc finger)
- UBR5 (ubiquitin protein ligase E3 component n-recognin 5)
- CDH10 (cadherin 10)
- KDM3A (lysine demethylase 3A)
- TLE4 (TLE family member 4, transcriptional corepressor)
- HILPDA (hypoxia inducible lipid droplet associated)
- MEF2A (myocyte enhancer factor 2A)
- WDR45B (WD repeat domain 45B)
- P4HA1 (prolyl 4-hydroxylase subunit alpha 1)
- NDRG1 (N-myc downstream regulated 1)
- AKAP12 (A-kinase anchoring protein 12)
- PFKFB4 (6-phosphofructo-2-kinase/fructose-2,6-biphosphatase 4)
- NAMPT (nicotinamide phosphoribosyltransferase)
- GBE1 (1,4-alpha-glucan branching enzyme 1)
- PABPC1 (poly(A) binding protein cytoplasmic 1)
- TRA2A (transformer 2 alpha homolog)
- ZMIZ1 (zinc finger MIZ-type containing 1)
- SLC6A6 (solute carrier family 6 member 6)
- KMT2E (lysine methyltransferase 2E (inactive))
- ZNF292 (zinc finger protein 292)
- TRIO (trio Rho guanine nucleotide exchange factor)
- XPO1 (exportin 1)
- TOP2A (DNA topoisomerase II alpha)
- FNBP1 (formin binding protein 1)
- KLF7 (KLF transcription factor 7)
- TRIB2 (tribbles pseudokinase 2)
- PLOD2 (procollagen-lysine,2-oxoglutarate 5-dioxygenase 2)
- KDM5B (lysine demethylase 5B)
- WAC (WW domain containing adaptor with coiled-coil)
- NPEPPS (aminopeptidase puromycin sensitive)
- PTK2 (protein tyrosine kinase 2)
- EGLN1 (egl-9 family hypoxia inducible factor 1)
- SOX9 (SRY-box transcription factor 9)
- DDIT4 (DNA damage inducible transcript 4)
- MYH9 (myosin heavy chain 9)
- PICALM (phosphatidylinositol binding clathrin assembly protein)
- BNIP3L (BCL2 interacting protein 3 like)
- SLC2A3 (solute carrier family 2 member 3)
- PPFIBP1 (PPFIB scaffold protein 1)
- AKT3 (AKT serine/threonine kinase 3)
- RARA (retinoic acid receptor alpha)
- C1orf21 (chromosome 1 open reading frame 21)
- PHIP (PHIP subunit of CUL4-Ring ligase complex)
- OGA (O-GlcNAcase)
- RBM39 (RNA binding motif protein 39)
- QKI (QKI, KH domain containing RNA binding)
- SDK1 (sidekick cell adhesion molecule 1)
- MACF1 (microtubule actin crosslinking factor 1)
- RNF213 (ring finger protein 213)
- FXR1 (FMR1 autosomal homolog 1)
- PCM1 (pericentriolar material 1)
- RNF24 (ring finger protein 24)
- PHC3 (polyhomeotic homolog 3)
- CXXC5 (CXXC finger protein 5)
- ZNF148 (zinc finger protein 148)
- TIMP3 (TIMP metallopeptidase inhibitor 3)
- HOOK2 (hook microtubule tethering protein 2)
- KTN1 (kinectin 1)
- TEAD1 (TEA domain transcription factor 1)
- DNMBP (dynamin binding protein)
- ASPH (aspartate beta-hydroxylase)
- KDM4C (lysine demethylase 4C)
- LUC7L3 (LUC7 like 3 pre-mRNA splicing factor)
- CSNK1A1 (casein kinase 1 alpha 1)
- FHIP1A (FHF complex subunit HOOK interacting protein 1A)
- RYBP (RING1 and YY1 binding protein)
- FAM162A (family with sequence similarity 162 member A)
- SEPTIN7 (septin 7)
- AGAP1 (ArfGAP with GTPase domain, ankyrin repeat and PH domain 1)
- MYH10 (myosin heavy chain 10)
- LSM14A (LSM14A mRNA processing body assembly factor)
- LCORL (ligand dependent nuclear receptor corepressor like)
- PPM1D (protein phosphatase, Mg2+/Mn2+ dependent 1D)
- DYRK1A (dual specificity tyrosine phosphorylation regulated kinase 1A)
- DTNA (dystrobrevin alpha)
- RLF (RLF zinc finger)
- SMAD3 (SMAD family member 3)
- RPRD2 (regulation of nuclear pre-mRNA domain containing 2)
- HDAC5 (histone deacetylase 5)
- LIMCH1 (LIM and calponin homology domains 1)
- TSC22D2 (TSC22 domain family member 2)
- CEMIP2 (cell migration inducing hyaluronidase 2)
- SEPTIN9 (septin 9)
- ERO1A (endoplasmic reticulum oxidoreductase 1 alpha)
- ATXN1 (ataxin 1)
- HSP90B1 (heat shock protein 90 beta family member 1)
- AUH (AU RNA binding methylglutaconyl-CoA hydratase)
- KMT2C (lysine methyltransferase 2C)
- ANXA2 (annexin A2)
- ACTN1 (actinin alpha 1)
- SSBP3 (single stranded DNA binding protein 3)
- SKIC3 (SKI3 subunit of superkiller complex)
- PTPN14 (protein tyrosine phosphatase non-receptor type 14)
- LRRFIP1 (LRR binding FLII interacting protein 1)
- PELI1 (pellino E3 ubiquitin protein ligase 1)
- HSPA8 (heat shock protein family A (Hsp70) member 8)
- NEK7 (NIMA related kinase 7)
- MRTFA (myocardin related transcription factor A)

Decreased expression (100):
DDX1, IGF2, LSAMP, SYT1, PTMA, LGR5, ZBTB20, CD55, PLEKHA5, TENT5A, VMP1, TPST1, MEIS2, TPT1, RPS24, COL4A5, FNDC3A, RPL31, CADM2, LINGO2, FRMD4A, RBMS3, SIK2, PCNX4, RPL23,
EXT1, SLC38A2, RPL34, GLCCI1, GREM2, RO60, BCAS3, GAB2, PRRC2C, NRG1, ADGRB3, B3GALT1, RHOBTB3, MAPK10, FMN1, PSD3, ARID5B, ROBO2, RPTOR, RPS6, ATRNL1, ACTG1, MAP1B, PDE4D, MTHFD1L,
RASSF8, PACS1, IARS1, TCF7L2, LPP, TMEM165, LRRC7, CRH, GOLGB1, KCNQ5, AEBP2, CALD1, RPS12, MDM2, IER3, EGR1, NBEA, SVIL, RBBP6, SMC5, RPL19, POTEF, TBX2, XRCC5, RAI14,
MEX3A, RPS14, SMARCC1, VIM, RPS17, ZNF804A, PCDH9, RAP1B, CNTN4, IGFBP3, STK38L, ADAMTS19, IGFBP5, FNBP4, HSPA5, NUFIP2, ENAH, DNAH14, N4BP2L2, SH3PXD2B, RPLP0, RUNX1T1, THOC2, ADARB1, PIBF1
